# Rise Decidual Implantation Pregnancy GSE93743 1

Organism: Mus musculus
Source: Enrichr library RNAseq Automatic GEO Signatures Mouse
Set type: genes differentially expressed between conditions of a GEO RNA-seq study

Up-regulated or higher (250):
Hif1an, Aar2, Naa38, Trappc1, Pex5, Pomp, Slirp, Cyb561d2, Fbxl14, Gm10642, Gm7340, Zfand2b, Gm9794, Gm4735, Atp6v0a2, Osbpl10, Lcmt2, Rpl15-ps3, Pgm2, Cacfd1, Gpr157, Efna3, H2bc22, Vps29, Slitrk5,
Glcci1, Gm12191, Pp2d1, Uqcr10, Psmg1, Gdpd5, S100a4, Coa6, Rnf149, Wdr83, Ndufa2, Krt6a, Slc33a2, Ndufs5, Erdr1x, Ufsp1, Gpn2, Tmem164, Arl6ip6, Hoxd12, Rpl36, Wdr89, Sptssa, Tmed1, Cisd1,
Cacng2, Mgat3, Csrnp2, Casq1, Lsm1, Marchf6, H2az1, Lrrc14, Zswim6, Pex7, Prr13, Fam221b, Pebp1, Cars2, Adck1, Cox14, GM28285, Trpm2, Dad1, Gm2606, Rbp7, Polr2g, Mrpl43, Tomm40l, Mrpl34, GM43796,
Zbtb8a, Serinc4, Pfkl, Trim32, Ints3, Rps16, Nphs1, Psg23, Rangrf, Tbcc, Pwwp3a, Triap1, Imp3, Lrrc1, Acsbg1, Psmb5, Bambi, Fam174a, Mrps24, Rps19-ps3, Pop5, Gm15280, Pop7, Pdcd6, Dact3,
Zbtb9, Ube2h, Zfp36l1-ps, Sirpb1c, Romo1, Lratd1, Sod2, Ndufv1, Fbxl19, Drc12, Gdf1, Ndufb7, Pde12, Amfr, Ttc27, Traf3, Hcfc2, Ndufs8, Mrps14, Oaz1, Gm26566, Tbcb, Coprs, Cox4i1, Atp2a2,
Wrnip1, Ykt6, Erich1, Il17b, Unc93a, Ldhb, Mt2, Pafah2, Trim72, Ppp1ccb, Emc8, Rps19, Fmc1, Grhpr, Nubp1, Mrps34, Smim7, Atp5f1e, Ndufs7, Chmp1a, Rpl27, Zbtb8b, Cog1, Ccdc117, Gm13772,
Commd5, Asb8, Dnah17, Rcan1, Kpna2rt, Smdt1, Gps1, Fam110a, Gm44984, Ndufc1, Ptk6, Nkx1-2, Ndufa1, Fam53c, Tmem14c, Timm17b, Atp5mf, Sbno2, Nxpe3, Rbp1, Ptn, Spr, Tns3, 1810018F18Rik, Rarb,
Tstd2, Psenen, Trp53rkb, H2ac8, Mrps25, Aldh4a1, Gm10177, Tspan3, Fem1al, Rnd2, Rce1, Gna12, Ankrd9, Gm6565, Fam174c, Tor2a, Efna4, Arpc1a, Edn2, H2-Q1, Ercc2, Cmtr2, Map2k1, Cdh24, Tmem121,
Tmem265, Gpx1, Wnt5a, Pard6a, Rbx1, Tlnrd1, Rps7, Pih1d1, Nmnat1, Plac9, Gm14849, Cox7c-ps1, Elob, Asb1, Gm10273, Ankrd37, Slc35a2, Ciao2b, Zswim3, Rhpn1, Dmac1, Wnt5b, Snap47, Unc93a2, Uqcr11,
Slc35b1, Pknox1, Cops9, Spsb3, Ndufb6, Icmt, Apol7b, Tmem128, Nipsnap3b, S2bpcox16, Slamf1, Snx17, Trmt112, H3f3c, Ndufb2, Tnfrsf1b, Ndufa11, Sgpp1, Ajuba, Rpp25l, Mycbpap, Rabif, Sms-ps, Prex2

Down-regulated or lower (250):
4932414N04Rik 6030445D17Rik 7530416G11Rik A930033H14Rik Abcb1a Abcd2 Abcg2 Ackr5 Acp3 Acsm2 Adam5 Adgb Adgrg2 Akap9 Akt3 Amph Angptl2 Aox1 Apod Aqp7 Atp5if1 AW554918 Axl BC002163 BC022960
BC106179 Best1 Bmerb1 Bmp3 Brsk2 C130074G19Rik C4bp Cacna2d4 Ccdc116 Ccdc170 Ccdc89 Ccl11 Cd200r2 Cd209c Cd33 Cep120 Cfap95 Clec18a Cngb1 Cplx2 Crb1 Csrnp3 Ctse Cxcl12 Cyp1a1
Ddx4 Defb42 Diaph2 Dixdc1 Dleu7 Dmtf1 Dnajb13 Dnm3 Dusp26 Dync2i1 Ebf1 Edn3 Ehd4 Eif4b Fam229b Fan1 Fap Faxc Gap43 Gdf9 Gfpt2 Gfra1 Gimap6 Glt1d1 Gm10046
Gm10286 Gm10557 Gm10600 Gm11346 GM11518 Gm11841 Gm12424 Gm12693 Gm13301 Gm13378 Gm13680 Gm14399 Gm14412 Gm14584 Gm15793 Gm15807 Gm16464 Gm16588 Gm17952 Gm21092 Gm21596 Gm2237 Gm2541 Gm2810 Gm29397
Gm29427 Gm3194 Gm37515 Gm38317 Gm42715 Gm42785 Gm44715 Gm45038 Gm4617 Gm4962 Gm5611 Gm57858 Gm5822 Gm6286 Gm9174 Gm9830 GM9985 Gngt2 Gpr37 Gprc5b Gzma H4c12 H4c16 Hibch Hrh1
Igbp1 Ighmbp2 Ighv1-59 Ighv3-6 Ighv6-3 Invs Itga11 Itih5 Mpp1 Kitl Klra1 Klrk1 Las1l Lgr5 Lhx5 Lin7a Lipe Lpin1 Lrrc46 Lrriq3 Mal Maneal Megf10 Mipol1 Mlxipl
Ms4a4d Mtrf1 Nalf1 Niban1 Nkx2-1 Nlrc4 Nlrp5-ps Nol4 Nupr1 Olfml2a Osr1 Oxtr Palmd Pde1a Pde9a Pex5l Plcl2 Plekha5 Plekhg1 Ccn3 Pnpla2 Polr3gl Ptprb Pus3 Rgs18
Rgs20 Rgs6 Rhobtb1 Ric3 Ripor2 RP23-74O12.6 RP24-447D19.3 Rpl15-ps2 Rpl36a-ps2 Rps6-ps4 Rps7-ps3 Rtp4 Ryr2 Cd36 Scn1a Scn2a Sectm1a Serpina3b Sgcd Shfl Six6 Slc5a11 Slc60a2c Slc66a3 Slu7
Snai2 Sncg Snrnp27 Spaca7b Sptbn5 Stard6 Steap3 Sult1a1 Sult2a8 Tcp11 Tdrkh Tenm1 Tespa1 Tex14 Tfap4 Tgif1 Timp4 Tlcd5 Trarg1 Tspyl2 Ubb-ps Usp17la Usp51 Vcf2 Vit
Vmn2r-ps54 Vtn Washc2 Wdr38 Wnt8b Xcl1 Xkr4 Xpa Zcwpw2 Zfp112 Zfp182 Zfp28 Zfp385b Zfp386 Zfp488 Zfp583 Zfp663 Zfp783 Zfp784 Zfp82 Zfp882 Zfp93 Zfp935 Zfp939 Zfp995

Study: GSE93743
